Gene list: POFUT1
Species: Homo sapiens
Database: Harmonizome dataset LINCS L1000 CMAP CRISPR Knockout Consensus Signatures
Description: protein O-fucosyltransferase 1. This gene encodes a member of the glycosyltransferase O-Fuc family. This enzyme adds O-fucose through an O-glycosidic linkage to conserved serine or threonine residues in the epidermal growth factor-like repeats of a number of cell surface and secreted proteins. O-fucose glycans are involved in ligand-induced receptor signaling. Alternative splicing of this gene results in two transcript variants encoding different isoforms. [provided by RefSeq, Jul 2008] (NCBI Entrez Gene Database, 23509)
Link: https://ncbi.nlm.nih.gov/gene/23509
Set type: gene perturbation
Association: gene-gene associations by differential expression of gene A following perturbation of gene B
Measurement: gene expression by L1000 assay

Increased expression (250):
VCAM1, PCK1, TXNDC9, HSPA2, BPHL, SPON1, LXN, NVL, JCHAIN, FAM162A, LSM2, AOC1, ECI2, SLC3A1, ADIRF, CSTA, GINS1, AQP3, TRIB2, SKIC8, KLRB1, PLAT, POLE2, RPP40, PCNA,
RLIG1, BCHE, CD48, EMX2, GATA6, PSMB9, NDUFB7, FXYD3, CRIPT, SLC44A4, SIRT5, CLC, KRT13, RNF5, TKTL1, YPEL5, CLCA1, PPA2, NDN, STEAP1, NXT1, ACP3, PEX2, PTTG1, DNAJC15,
DMAC2L, HSD11B2, GBA3, C1QTNF3, FCER1A, TMEM14B, ZCCHC10, TCF21, HMGN4, TDP2, PAK1IP1, PLGRKT, MBOAT7, PPP2R3C, POLB, CETN2, NSG1, FKBP11, ANXA6, RPA3, COPS4, GRB7, UGT2B17, TSPAN12, UCHL1,
HTRA1, GGH, MKKS, EAF2, EFEMP1, ATP5F1C, NUDT6, DMTF1, COMMD8, PFDN5, CHEK2, NELL2, FABP1, ENPEP, HSD17B8, GUK1, COG2, NPIPB3, COX7A2L, GET3, GALNT3, IFT27, UFSP2, UCHL3, THBS1,
STK10, TNNT1, CCL5, EAPP, LEFTY1, TRAPPC3, CHP1, SIVA1, SST, ACE2, MLF1, LIPT1, CDH6, ITM2C, ZNF329, RPS5, BIRC5, FABP6, BBOX1, MGMT, HLA-DRA, CRYL1, NUDT11, LYRM4, CRELD2,
COG7, MUC2, DAXX, ARL3, RLN2, ZNF204P, GYPC, ZNF226, PBLD, CYB5A, MYNN, ISOC2, PRG2, CASP1, DIPK1A, EVI2A, MAT2B, TRAPPC13, TENT5C, ZFAND1, PLEKHF2, DOK5, PRKD1, WASHC3, ABCC4,
TST, LTB, KRT20, NNMT, HPF1, HILPDA, RPL10A, FBXO3, DNAJB9, DCXR, NUSAP1, CTSK, ZSCAN16, SELENOT, SUGCT, CD59, FBXO28, CUTA, PSMD10, CCR2, CRNKL1, RPS9, CROT, CTNND1, NELFE,
SDHAF3, SNHG32, PPP3CB, CDC42, CDKN3, NSL1, IGFBP4, IMPACT, MINPP1, TNFRSF17, PTGER2, SDC1, STEAP1B, ADRA2A, SLC25A16, C1orf54, C1QBP, DDX50, SLC12A1, SAR1B, ALDOB, CEL, GDI2, MRPS10, PLPPR1,
PDCD10, DLGAP5, MMP10, ZBED8, FGGY, PTEN, FGFR3, NUDT1, MAPKAPK5-AS1, HIGD1A, CCDC85B, ORC5, EFCAB11, ADSL, MSMO1, GTPBP8, SLC6A8, CA2, PRKACB, DCTPP1, TMA16, CST6, FLOT1, APOBEC3G, ZG16,
MRPS18A, RWDD2A, TMEM14A, GRAMD1C, ADH1B, REG1A, PCGF2, GSTA4, AMZ2, CXCL14, CCL11, ADH1C, TRMT1L, MRPL58, EEF1E1, ODC1, NIT2, GPX1, NAT1, TCEAL1, CGRRF1, TMEM38B, SDF2L1, CBR3, MRS2

Decreased expression (250):
PROM1 F13A1 DKK1 TENT5A MGLL TM4SF1 INSR MTUS1 MET NBPF10 HSPA1A DDX21 PEG10 ZNF589 MMP2 MYBPC1 GPC3 SOX9 FGFR1 APLP2 BEX1 KRT18 KIF2C DNAJA3 FN1
HSPB8 VWF TCTA LGALS3BP APOD AZGP1 FGG AGR2 MAN2A1 SIRT3 NTRK2 F3 COBL COL15A1 AHSG H1-0 SERPINA1 TNFRSF10B KLF7 NCOA3 HMOX1 C4BPA CEACAM6 SMARCC2 SYNM
HMBOX1 A2M FGA DHRS2 ANO1 BAG3 TFF3 MX1 AHCYL1 KPNB1 RBMS1 PLXND1 AGT NID1 CPD PIP ACSL1 APOH COL4A2 DOCK9 CEBPB SOBP ZBTB18 PCDH9 STC2
ORM1 GAB2 ABAT PCDH17 TTN KYNU APOA2 MAP1B GPRC5B LIMCH1 CLU IRS1 SPTBN1 LRRFIP1 CPE SC5D GABRP LAMP1 SEC62 CCNA2 MYC APOLD1 ASPH TNFRSF21 PHACTR2
C5AR1 CUX1 ALAS1 CHI3L2 PDPK1 GLUL RDX SLC6A14 DYNLL1 CD93 TLR4 CD55 SCD5 ANXA3 CCN2 G0S2 CBX1 CRK ABHD3 APOB TTC39A DDR2 ABCC1 PRRC2C ADGRG2
IKBKE ADCY9 CREB3L2 TMCC1 NAV2 NEAT1 USP22 USP47 PRDX1 SLC7A11 SORBS2 DLK1 KCNJ2 OAS3 ALB BRD4 PDHA1 RGS16 CKM TACC1 TNPO3 CD163 STEAP3 UCP2 RASA4
WNK1 GLS ACTB KDM5A PHLDA1 SASH1 CES1 FRS2 ATF3 IGF2R PELI1 ANKRD11 SEC14L1 CELF1 NFATC3 PPP2CB RASGRP3 GSTP1 PSMD11 GNA11 DNAJB6 NPIPA1 VEGFD VCL KLF6
CCP110 CEP170 PLIN2 NFIB PMP22 MGRN1 HYOU1 MAOB SLC2A6 GLG1 ZZEF1 TSC22D2 CHD7 AP3D1 LMO3 CALCA MYL2 COQ8A SMC1A CTSL LCP1 SPATS2L SFRP1 OAS1 KRT7
OPHN1 AP2A2 GOLM1 KRT17 SOCS1 RBM26 SOX4 ACTA1 ATP1A2 TYMP TCERG1 CHMP4A EIF4G1 IRS2 CHST3 LAMA2 ZBTB16 PKD1P1 C3 ABCA1 PPL STIP1 TOB2 GAS7 CDKN1A
BCL2L2 RIN2 RBPMS DPYSL3 ITIH2 PNN ASCL1 TSC22D1 PIEZO2 PTPRN2 CYP2B6 ACADVL PDXDC1 SAA4 OLFML2A RET COL4A1 LEF1 RFX5 DAPK1 SETD5 PLAGL1 CADM1 SELENOP TAOK3
